Organism: Homo sapiens
Source: Harmonizome dataset CMAP Signatures of Differentially Expressed Genes for Small Molecules
Set type: small molecule perturbation
Association: gene-small molecule associations by differential expression of gene following small molecule perturbation
Measurement: gene expression by microarray

Increased expression (99):
ABTB2, ACKR3, ADCY7, ADM, ALOXE3, ARG2, ARK2N, ARL14, ATF3, BAMBI, BCL3, BIRC3, BMP2, BRAP, BTN2A2, CACNA1G, CDC42EP3, CDKN1A, CLDN1, CPEB3, CRYAB, CSF1, CXCL1, CXCL2, CXCL3,
CYP1A1, CYP1B1, CYP39A1, DDIT3, DHRS9, DLX2, DNAJB1, DNAJB4, DUSP1, DUSP10, EDN1, EGR2, ESRRG, FAM13A, GADD45B, GAS1, GATA3, GATA6, HIVEP1, HSPA4L, HSPA6, HSPB8, ID2, ID3, ID4,
IER5, IL11, IL6, IL7R, ISL1, JUN, KCNJ2, KLF2, KMO, LIPG, MERTK, MIOS, MSX1, N4BP2L2, NEAT1, NEDD9, NFKBIA, OAZ3, OXTR, PDE4B, PMAIP1, PRKD1, PTGS2, RELB, RFPL2,
RHOB, RND1, RNF43, SAT1, SERPINH1, SLC16A6, SLC30A1, SLC3A2, SMAD7, STYK1, TGFBI, TNFAIP3, TPM1, TRIM26, TUFT1, TXNIP, UBE2I, VWA5A, ZNF350, ZNF44, ZNF442, ZNF473, ZNF606, ZNF804A

Decreased expression (99):
ADAM15 AKR1B1 APOBEC3C ATP8B2 BGLAP BSG C11orf68 C1GALT1C1 CAMK1 CARHSP1 CCNE2 CD9 CDCA3 CLDN4 CLDN7 CPEB1 CWF19L1 DIPK1A EMP3 FABP4 FCGRT FNTB FZD8 GBX2 GFOD2
GINS4 GPX2 H2AC17 H2AC25 H2BC12L HJURP HMGB3 HYAL2 HYAL3 IGFBP6 IMP3 INHBB IPO8 KIF14 KLHDC3 KYAT1 LGALS3BP LOC100127972 LPAR2 LRFN4 LSM7 MANBA MAP6D1 MBTPS2 MCM3
MCRS1 MECR MGAT4B MOGS MPDU1 MPP3 MRPL34 MSL1 NPM3 NXT1 OAZ2 OGDH OPA3 OSMR PAFAH1B2 PAGR1 PDIA5 PGD PHLDA3 PLAT POLA1 POLM POLR2F PPP2R2D PRKCD
PRMT7 PSMB8 PSMC3 PTGES2 RAB5B RABAC1 RPL11 S100A9 SENP2 SKA1 SLC61A1 SLIT2 SNAPC2 SNHG3 SPRY1 TACC3 TAP1 TRAPPC2L TSPAN1 TUBB TUBB3 TUBB4B ZFYVE21 ZMAT5

Set: puromycin-6711
